CPC006 AGS 6H-dl-pdmp-64.0
Homo sapiens, Enrichr library LINCS L1000 Chem Pert

Set type: genes differentially expressed after treatment with a drug or compound
Resource: https://clue.io/

Up-regulated or higher (113):
C2CD5 DSG2 CLU ZSCAN32 ELAVL1 CCL18 ERLIN1 ACP5 NR3C2 HSPA8 CTAG2 BIRC2 BMP10 PMPCA CACYBP STX1A EIF4B ASRGL1 ARID4B NOTCH1 ITGBL1 B9D1 OXA1L GAPDH ITGB3
SLC35F6 CLEC4A PTK2B ZNF821 ITPR2 NAXD HEMK1 ZNF148 ASMT DCAF11 CHRDL1 ST3GAL6 HSPG2 ABL1 IL6ST AAK1 CA12 GNB5 CDHR1 ADH5 HDC AHCYL2 COPS8 CLDN15 BCL2
AK2 ARHGAP33 EPAS1 HFE CAV1 ATP6V1D C1orf35 SLC14A2 BATF EPOR APBA1 RARB IGF1R ILK PTPRF TRAPPC3 AGRN DECR2 GPI COL1A1 DCTN5 CCNB1 CBLL1 GPRASP3 PYGL
ATAD2 CIZ1 COL4A3 DNTTIP2 DPF2 ARIH1 KCNN4 ARHGAP28 CA14 RRP8 CLPX SLC27A3 GMNN CBFA2T2 PNLIPRP2 CLPP ITPK1 PRY CCL8 ARHGAP35 EN1 FRZB CRY2 CCNF ZNF83
CUL4A ATF4 COQ8A CLTA DNAH9 FRMPD1 C6orf62 CYP51A1 CHCHD7 DMWD ACD CCR9 NR2F6

Down-regulated or lower (47):
- PTPRK (protein tyrosine phosphatase receptor type K)
- LINC00312 (long independently transcribed non-coding RNA 312)
- MCTP1 (multiple C2 and transmembrane domain containing 1)
- ITGA2B (integrin subunit alpha 2b)
- IL13RA1 (interleukin 13 receptor subunit alpha 1)
- CLDN11 (claudin 11)
- RAB11FIP2 (RAB11 family interacting protein 2)
- HGF (hepatocyte growth factor)
- PHKA1 (phosphorylase kinase regulatory subunit alpha 1)
- ADARB1 (adenosine deaminase RNA specific B1)
- LPGAT1 (lysophosphatidylglycerol acyltransferase 1)
- NPDC1 (neural proliferation, differentiation and control 1)
- ABHD2 (abhydrolase domain containing 2, acylglycerol lipase)
- TM4SF1 (transmembrane 4 L six family member 1)
- PTPRJ (protein tyrosine phosphatase receptor type J)
- FKBP4 (FKBP prolyl isomerase 4)
- CPNE6 (copine 6)
- IFI16 (interferon gamma inducible protein 16)
- EGFR (epidermal growth factor receptor)
- HTRA1 (HtrA serine peptidase 1)
- NR0B1 (nuclear receptor subfamily 0 group B member 1)
- AOX1 (aldehyde oxidase 1)
- NRP1 (neuropilin 1)
- GYG2 (glycogenin 2)
- G3BP1 (G3BP stress granule assembly factor 1)
- NR0B2 (nuclear receptor subfamily 0 group B member 2)
- MBD3 (methyl-CpG binding domain protein 3)
- HBB (hemoglobin subunit beta)
- KCNK15 (potassium two pore domain channel subfamily K member 15)
- BDH2 (3-hydroxybutyrate dehydrogenase 2)
- CASKIN2 (CASK interacting protein 2)
- ATN1 (atrophin 1)
- XPO7 (exportin 7)
- USP15 (ubiquitin specific peptidase 15)
- BMAL1 (basic helix-loop-helix ARNT like 1)
- STAMBP (STAM binding protein)
- DPP6 (dipeptidyl peptidase like 6)
- HNRNPL (heterogeneous nuclear ribonucleoprotein L)
- USP7 (ubiquitin specific peptidase 7)
- NTRK2 (neurotrophic receptor tyrosine kinase 2)
- GNA15 (G protein subunit alpha 15)
- FBXO5 (F-box protein 5)
- HK3 (hexokinase 3)
- CAPRIN1 (cell cycle associated protein 1)
- ATXN7L1 (ataxin 7 like 1)
- HOXA10 (homeobox A10)
- MAP3K3 (mitogen-activated protein kinase kinase kinase 3)
